Organism: Homo sapiens
Source: Enrichr library LINCS L1000 Chem Pert
Set type: genes differentially expressed after treatment with a drug or compound
Resource: https://clue.io/

Up-regulated or higher (45):
- DENND3 (DENN domain containing 3)
- RAB27A (RAB27A, member RAS oncogene family)
- ZNF83 (zinc finger protein 83)
- ANO10 (anoctamin 10)
- ODR4 (odr-4 GPCR localization factor homolog)
- CCND2 (cyclin D2)
- ZZEF1 (zinc finger ZZ-type and EF-hand domain containing 1)
- PATZ1 (POZ/BTB and AT hook containing zinc finger 1)
- HLA-DRA (major histocompatibility complex, class II, DR alpha)
- JADE2 (jade family PHD finger 2)
- USP1 (ubiquitin specific peptidase 1)
- CYP2A6 (cytochrome P450 family 2 subfamily A member 6)
- CENPC (centromere protein C)
- ITGB2 (integrin subunit beta 2)
- ZSCAN12 (zinc finger and SCAN domain containing 12)
- TAF1A (TATA-box binding protein associated factor, RNA polymerase I subunit A)
- CCL18 (C-C motif chemokine ligand 18)
- ZYX (zyxin)
- CD24 (CD24 molecule)
- EHBP1 (EH domain binding protein 1)
- TOX4 (TOX high mobility group box family member 4)
- PAFAH1B3 (platelet activating factor acetylhydrolase 1b catalytic subunit 3)
- ZNHIT6 (zinc finger HIT-type containing 6)
- IRF5 (interferon regulatory factor 5)
- RAD50 (RAD50 double strand break repair protein)
- IPO7 (importin 7)
- HEMK1 (HemK methyltransferase 1, mitochondrial release factors N(5)-glutamine)
- NRIP3 (nuclear receptor interacting protein 3)
- ERG (ETS transcription factor ERG)
- ABI2 (abl interactor 2)
- PRPH (peripherin)
- PPP1R7 (protein phosphatase 1 regulatory subunit 7)
- TACC2 (transforming acidic coiled-coil containing protein 2)
- TRAM2 (translocation associated membrane protein 2)
- NRIP1 (nuclear receptor interacting protein 1)
- ZNF862 (zinc finger protein 862)
- ZNF821 (zinc finger protein 821)
- GINS3 (GINS complex subunit 3)
- EI24 (EI24 autophagy associated transmembrane protein)
- DDX19A (DEAD-box helicase 19A)
- BID (BH3 interacting domain death agonist)
- ZSCAN16 (zinc finger and SCAN domain containing 16)
- ATP6V0A1 (ATPase H+ transporting V0 subunit a1)
- RECK (reversion inducing cysteine rich protein with kazal motifs)
- ZNF79 (zinc finger protein 79)

Down-regulated or lower (48):
GJD2, COX5A, NR3C1, CACNB1, POU3F2, IGFBP6, ATXN7L1, CDKN2D, C19orf53, FDFT1, HNF4A, BCAT2, ZNF451, CRB1, BNC1, DUSP22, GCAT, HNRNPH2, GDI2, HESX1, CASC3, FOXF1, AKT1, EPHA3, CDK19,
GNAI2, HFE, DENR, RETREG2, HBB, CCDC144A, AK2, HAX1, PPP2R5A, ECHDC1, PPID, CGREF1, AP1M2, PPP1R17, TP53, BEX4, OR7C1, DYNC1LI2, IFRD1, COL16A1, FGF12, HAUS5, RRN3

Set: CPC007 A375 24H-cid 755673-10.0
